Organism: Homo sapiens
Source: Harmonizome dataset CMAP Signatures of Differentially Expressed Genes for Small Molecules
Set type: small molecule perturbation
Association: gene-small molecule associations by differential expression of gene following small molecule perturbation
Measurement: gene expression by microarray

Increased expression (100):
- ZBTB17 (zinc finger and BTB domain containing 17)
- UBOX5 (U-box domain containing 5)
- ZKSCAN4 (zinc finger with KRAB and SCAN domains 4)
- CPTP (ceramide-1-phosphate transfer protein)
- NR4A3 (nuclear receptor subfamily 4 group A member 3)
- TMPRSS15 (transmembrane serine protease 15)
- AHSA1 (activator of HSP90 ATPase activity 1)
- HSPA8 (heat shock protein family A (Hsp70) member 8)
- BST2 (bone marrow stromal cell antigen 2)
- MBOAT7 (membrane bound acylglycerophosphatidylinositol O-acyltransferase MBOAT7)
- CTNNBIP1 (catenin beta interacting protein 1)
- NR1H2 (nuclear receptor subfamily 1 group H member 2)
- SH2D2A (SH2 domain containing 2A)
- SPATS2L (spermatogenesis associated serine rich 2 like)
- HNRNPD (heterogeneous nuclear ribonucleoprotein D)
- CACTIN (cactin, spliceosome C complex subunit)
- AP2A2 (adaptor related protein complex 2 subunit alpha 2)
- DNAJB1 (DnaJ heat shock protein family (Hsp40) member B1)
- HSP90AB1 (heat shock protein 90 alpha family class B member 1)
- CASP4 (caspase 4)
- MBNL2 (muscleblind like splicing regulator 2)
- ARIH2 (ariadne RBR E3 ubiquitin protein ligase 2)
- BLTP1 (bridge-like lipid transfer protein family member 1)
- AREG (amphiregulin)
- TMF1 (TATA element modulatory factor 1)
- P4HA2 (prolyl 4-hydroxylase subunit alpha 2)
- PTPA (protein phosphatase 2 phosphatase activator)
- SLC5A3 (solute carrier family 5 member 3)
- THBS1 (thrombospondin 1)
- H2AC13 (H2A clustered histone 13)
- HSPB1 (heat shock protein family B (small) member 1)
- IL10RA (interleukin 10 receptor subunit alpha)
- PRKAG2 (protein kinase AMP-activated non-catalytic subunit gamma 2)
- RANGAP1 (Ran GTPase activating protein 1)
- ICOSLG (inducible T cell costimulator ligand)
- FKBP4 (FKBP prolyl isomerase 4)
- NR4A2 (nuclear receptor subfamily 4 group A member 2)
- SYN2 (synapsin II)
- CD84 (CD84 molecule)
- PPID (peptidylprolyl isomerase D)
- MOB3B (MOB kinase activator 3B)
- RHBDF1 (rhomboid 5 homolog 1)
- HSPA4L (heat shock protein family A (Hsp70) member 4 like)
- NOD1 (nucleotide binding oligomerization domain containing 1)
- FCHO1 (FCH and mu domain containing endocytic adaptor 1)
- FCER2 (Fc epsilon receptor II)
- HSP90AA1 (heat shock protein 90 alpha family class A member 1)
- BCL3 (BCL3 transcription coactivator)
- PLOD1 (procollagen-lysine,2-oxoglutarate 5-dioxygenase 1)
- IL7R (interleukin 7 receptor)
- CPNE7 (copine 7)
- NDE1 (nudE neurodevelopment protein 1)
- PCBD1 (pterin-4 alpha-carbinolamine dehydratase 1)
- FPR1 (formyl peptide receptor 1)
- DNAJA4 (DnaJ heat shock protein family (Hsp40) member A4)
- STIP1 (stress induced phosphoprotein 1)
- PQBP1 (polyglutamine binding protein 1)
- SMAD1 (SMAD family member 1)
- ABHD3 (abhydrolase domain containing 3, phospholipase)
- CDKL3 (cyclin dependent kinase like 3)
- DDR1 (discoidin domain receptor tyrosine kinase 1)
- APP (amyloid beta precursor protein)
- CEP162 (centrosomal protein 162)
- LILRB2 (leukocyte immunoglobulin like receptor B2)
- CRYZ (crystallin zeta)
- HLA-A (major histocompatibility complex, class I, A)
- BCL2L1 (BCL2 like 1)
- KYNU (kynureninase)
- SSX1 (SSX family member 1)
- FAS (Fas cell surface death receptor)
- CHORDC1 (cysteine and histidine rich domain containing 1)
- STAB2 (stabilin 2)
- CACYBP (calcyclin binding protein)
- ST13 (ST13 Hsp70 interacting protein)
- NRP1 (neuropilin 1)
- YY2 (YY2 transcription factor)
- POM121 (POM121 transmembrane nucleoporin)
- SLC15A2 (solute carrier family 15 member 2)
- CEP152 (centrosomal protein 152)
- BAG3 (BAG cochaperone 3)
- NIPAL2 (NIPA like domain containing 2)
- PMP22 (peripheral myelin protein 22)
- DNAJB4 (DnaJ heat shock protein family (Hsp40) member B4)
- MS4A6A (membrane spanning 4-domains A6A)
- UBB (ubiquitin B)
- PILRA (paired immunoglobin like type 2 receptor alpha)
- DNAJA1 (DnaJ heat shock protein family (Hsp40) member A1)
- PDE4B (phosphodiesterase 4B)
- PKNOX1 (PBX/knotted 1 homeobox 1)
- FLRT2 (fibronectin leucine rich transmembrane protein 2)
- F5 (coagulation factor V)
- SNAP23 (synaptosome associated protein 23)
- PRKCA (protein kinase C alpha)
- CREM (cAMP responsive element modulator)
- PRKACB (protein kinase cAMP-activated catalytic subunit beta)
- FAM13A (family with sequence similarity 13 member A)
- PPP1R16B (protein phosphatase 1 regulatory subunit 16B)
- EPHA4 (EPH receptor A4)
- HSPH1 (heat shock protein family H (Hsp110) member 1)
- NFATC1 (nuclear factor of activated T cells 1)

Decreased expression (96):
RRP9, ENDOG, TAF4B, RLIG1, PCF11, GTF2H4, FHOD1, EFHD2, UTP3, CLDN15, CBLL1, TWNK, PRPSAP2, BRIX1, PCYT2, HCAR3, CEBPE, SLC50A1, LIAS, CHAC1, LMNB1, ATAD5, PTER, SCRIB, USP36,
RAB23, EOGT, MAP3K20, SETD6, SUOX, GALNT11, WDR43, MPI, POLR1G, VPS54, DUSP2, ZNF232, PUS1, PUS7, ZNF623, GAR1, WNT10B, DLEU1, CSTF3, LGR4, NXT1, KLF2, SLC1A5, AP1G2, SLC25A10,
SIPA1, WDR76, FAAP100, CD1D, ZNF480, IFITM3, ABCC4, GPR22, RRS1, SURF2, TMEM267, RSAD1, LPAR6, SCML1, MTRF1, ERF, ZNF767P, MMACHC, CCDC88C, HIRA, ZDHHC11, RIOX1, METTL8, CDK6, RARS1,
CCDC86, ZNF248, RCBTB2, BYSL, CRELD2, NR1D2, RBM38, POLR1B, RASSF1, DCAF16, DENND1C, MRPL24, FKBP5, ORAI3, CLN6, UBIAD1, PPAN, CBR1, SDF2L1, LINS1, TERT

Set: tanespimycin-1147
